CPC005 A375 24H-ala-ala-phe-cmk-10.0
Homo sapiens, Enrichr library LINCS L1000 Chem Pert

Set type: genes differentially expressed after treatment with a drug or compound
Resource: https://clue.io/

Up-regulated or higher (83):
- COL4A3 (collagen type IV alpha 3 chain)
- SIGLEC8 (sialic acid binding Ig like lectin 8)
- MIA2 (MIA SH3 domain ER export factor 2)
- LIMCH1 (LIM and calponin homology domains 1)
- ELOVL6 (ELOVL fatty acid elongase 6)
- IL16 (interleukin 16)
- TALDO1 (transaldolase 1)
- ITGB6 (integrin subunit beta 6)
- IGHMBP2 (immunoglobulin mu DNA binding protein 2)
- ZSCAN5A (zinc finger and SCAN domain containing 5A)
- KDM4A (lysine demethylase 4A)
- SFI1 (SFI1 centrin binding protein)
- MAPRE3 (microtubule associated protein RP/EB family member 3)
- DYNLT3 (dynein light chain Tctex-type 3)
- TAPBPL (TAP binding protein like)
- EGFR (epidermal growth factor receptor)
- ABHD6 (abhydrolase domain containing 6, acylglycerol lipase)
- CEP85 (centrosomal protein 85)
- ZSWIM1 (zinc finger SWIM-type containing 1)
- NPR1 (natriuretic peptide receptor 1)
- ITGBL1 (integrin subunit beta like 1)
- ZWINT (ZW10 interacting kinetochore protein)
- CAD (carbamoyl-phosphate synthetase 2, aspartate transcarbamylase, and dihydroorotase)
- CPB2 (carboxypeptidase B2)
- IPO7 (importin 7)
- ZXDC (ZXD family zinc finger C)
- EXOSC4 (exosome component 4)
- ZWILCH (zwilch kinetochore protein)
- SLC30A3 (solute carrier family 30 member 3)
- ASB4 (ankyrin repeat and SOCS box containing 4)
- CNOT4 (CCR4-NOT transcription complex subunit 4)
- KRT4 (keratin 4)
- WSB1 (WD repeat and SOCS box containing 1)
- KLHL26 (kelch like family member 26)
- VAMP2 (vesicle associated membrane protein 2)
- FSD1 (fibronectin type III and SPRY domain containing 1)
- FAH (fumarylacetoacetate hydrolase)
- GMDS (GDP-mannose 4,6-dehydratase)
- ENSA (endosulfine alpha)
- ACAA2 (acetyl-CoA acyltransferase 2)
- JMJD7 (jumonji domain containing 7)
- NOX1 (NADPH oxidase 1)
- CNOT7 (CCR4-NOT transcription complex subunit 7)
- FKBP1A (FKBP prolyl isomerase 1A)
- ASPN (asporin)
- ZXDB (zinc finger X-linked duplicated B)
- MKNK1 (MAPK interacting serine/threonine kinase 1)
- ITGB1BP1 (integrin subunit beta 1 binding protein 1)
- ANK2 (ankyrin 2)
- ENDOU (endonuclease, poly(U) specific)
- CLU (clusterin)
- ING1 (inhibitor of growth family member 1)
- CCND2 (cyclin D2)
- TXNRD1 (thioredoxin reductase 1)
- AASS (aminoadipate-semialdehyde synthase)
- IFRD1 (interferon related developmental regulator 1)
- DDX19A (DEAD-box helicase 19A)
- MPZL1 (myelin protein zero like 1)
- RBKS (ribokinase)
- YME1L1 (YME1 like 1 ATPase)
- PPP2R5B (protein phosphatase 2 regulatory subunit B'beta)
- JPT2 (Jupiter microtubule associated homolog 2)
- TANC2 (tetratricopeptide repeat, ankyrin repeat and coiled-coil containing 2)
- CEP68 (centrosomal protein 68)
- CDKN2B (cyclin dependent kinase inhibitor 2B)
- EDA (ectodysplasin A)
- TBC1D1 (TBC1 domain family member 1)
- CRB1 (crumbs cell polarity complex component 1)
- ITGB5 (integrin subunit beta 5)
- NPM1 (nucleophosmin 1)
- SPICE1 (spindle and centriole associated protein 1)
- GCLC (glutamate-cysteine ligase catalytic subunit)
- PATJ (PATJ crumbs cell polarity complex component)
- IL12A (interleukin 12A)
- NR4A2 (nuclear receptor subfamily 4 group A member 2)
- ATP5MJ (ATP synthase membrane subunit j)
- CCDC30 (coiled-coil domain containing 30)
- INF2 (inverted formin 2)
- CYP2E1 (cytochrome P450 family 2 subfamily E member 1)
- ABI2 (abl interactor 2)
- IKZF1 (IKAROS family zinc finger 1)
- PTMA (prothymosin alpha)
- APOE (apolipoprotein E)

Down-regulated or lower (32):
- ADD3 (adducin 3)
- RMC1 (regulator of MON1-CCZ1)
- DPY19L2P2 (DPY19L2 pseudogene 2)
- ADGRB1 (adhesion G protein-coupled receptor B1)
- BPESC1 (blepharophimosis, epicanthus inversus and ptosis candidate 1)
- DICER1 (dicer 1, ribonuclease III)
- GHR (growth hormone receptor)
- ESS2 (ess-2 spliceosome associated protein)
- CDS2 (CDP-diacylglycerol synthase 2)
- DNAL4 (dynein axonemal light chain 4)
- ANKRA2 (ankyrin repeat family A member 2)
- C6orf62 (chromosome 6 open reading frame 62)
- ATP2A3 (ATPase sarcoplasmic/endoplasmic reticulum Ca2+ transporting 3)
- ATP2B2 (ATPase plasma membrane Ca2+ transporting 2)
- CPNE6 (copine 6)
- RARB (retinoic acid receptor beta)
- NTRK2 (neurotrophic receptor tyrosine kinase 2)
- PTPRJ (protein tyrosine phosphatase receptor type J)
- EML3 (EMAP like 3)
- DNPH1 (2'-deoxynucleoside 5'-phosphate N-hydrolase 1)
- PLXND1 (plexin D1)
- EVA1B (eva-1 homolog B)
- CALHM2 (calcium homeostasis modulator family member 2)
- KPLCE (KPRP N-terminal and LCE C-terminal like protein)
- TLE1 (TLE family member 1, transcriptional corepressor)
- HCG4B (HLA complex group 4B)
- HCG4 (HLA complex group 4)
- CD33 (CD33 molecule)
- FGFR2 (fibroblast growth factor receptor 2)
- BAHD1 (bromo adjacent homology domain containing 1)
- RSRP1 (arginine and serine rich protein 1)
- WIPI1 (WD repeat domain, phosphoinositide interacting 1)
